# Dipyridamole-750 mg/kg in CMC-Rat-Liver-1d

Organism: Rattus norvegicus
Source: Enrichr library DrugMatrix
Set type: genes differentially expressed in rat or human cells and tissues after a compound
Resource: https://ntp.niehs.nih.gov/drugmatrix/

Up-regulated or higher (335):
Abcb6, Abcc2, Acaa2, Acadl, Acads, Acox1, Acsl4, Adamtsl4, Adh1c, Adh4, Adtrp, Auh, Agpat2, Ahcy, Akap4, Akr1a1, Akr1c14, Akr1d1, Akr7a3, Alad, Alb, Amacr, Ap2m1, Apoc1, Apoe,
Araf, Asgr1, Atp5mc2, Atp5pb, Atp6ap2, Azgp1, Baat, Bet1, Bola3, Bsg, C1h11orf58, C1qa, C1qb, C1qc, C4bpa, C9h2orf69, Calm2, Camk1, Canx, Cast, Cavin3, Cbr4, Cd302, Cept1, Ces1c,
Cfi, Cfl1, Cisd1, Clec4f, Clns1a, Cmbl, Cmpk1, Cnot8, Cope, Cops4, Cox5a, Cox7b, Cpeb4, Cpn1, Crb3, Crot, Csad, Csrp1, Cstb, Cth, Ctsc, Ctss, Cxcl9, Cyb5a, Cyp1a2,
Cyp2a2, Cyp2c22, Cyp2c6, Cyp2e1, Cyp3a18, Cyp3a23-3a1, Cyp3a9, Cyp4f6, Dcxr, Dnajc24, Dpyd, Dram2, Dstn, Ebp, Echs1, Eci3, Eif2s3, Eif4a1, Emc10, Ephx1, Ephx2, Exosc4, Fabp1, Fabp2, Fah,
Fbxl5, Fcgrt, Fgb, Fkbp1a, Fmo1, Fmo3, Fmo5, Ftcd, Fth1, Fyttd1, G0s2, Galnt11, Gclc, Gclm, Gdi2, Gjb1, Gk, Gnb1, Gnpnat1, Golga7, Gsr, Gsta2, Gstm1, Gsta3, Gstt3, Hacd2,
Hacl1, Hadhb, Hao2, Helz2, Hikeshi, Hp, Hpn, Hrg, Hsd17b10, Hsd17b2, Hsd17b6, Hsd3b7, Hspb8, Hspe1, Icam1, Id2, Igfbp2, Il1rap, Inmt, Insig2, Irf1, Itm2c, Kansl1l, Pnp, Kmt2b,
Kynu, Lage3, Lamp2, Lamtor1, LOC120101643, Ltap1, Macroh2a1, Mal2, Maob, Marchf6, Mat1a, Mat2b, Mbl1, Mcrip2, Mdh2, Med21, Mgmt, Mpc1, Mpst, Mrpl14, Mrpl15, Mrpl17, Mrpl9, Mrps23, Mrps7,
Msmo1, Mst1, Mtarc2, Nae1, Ndfip1, Ndufb8, Nedd4, Nedd8, Nek7, Nipsnap1, Nit2, Nme2, Npc2, Nqo1, Nsdhl, Nubp1, Oas1k, Orm1, Osgin1, P4hb, Pbld1, Pdcd6ip, Pdia3, Pdia4, Pef1,
Pex39, Pfdn1, Pfdn5, Pgam1, Pgk1, Pgrmc1, Phlda3, Plg, Plin3, Pnpt1, Pnrc1, Pole4, Polr2g, Ppa1, Ppm1a, Ppp1cb, Ppp1cc, Ppp2r1b, Ppp4r3a, Prdx1, Prdx2, Prdx4, Prodh2, Prps1, Psma1,
Psma2, Psma5, Psma6, Psmb10, Psmb3, Psmb4, Psmb7, Psmc1, Psmc2, Psmd13, Psmd3, Psmd5, Psme1, Psme4, Rab11a, Rack1, Ran, Rbis, Rbp1, Retsat, Rex1bd, Rexo2, RGD1309362, RGD1564906, RGD1565157,
Rheb, Rida, Rmnd5a, Rnf139, Rnh1, Rpl39, Rps10, Rps17, Rps20, Rps8, RT1-Da, Sar1b, Sccpdh, Sdf2l1, Selenbp1, Selenof, Selenop, Selenow, Serp1, Serpina10, Serpina3c, Serpina3m, Sft2d1, Slc10a1, Slc16a1,
Slc19a2, Slc22a1, Slc22a18, Slc22a7, Slc25a3, Slc27a2, Slc6a13, Slco1a1, Smpd1, Snrnp25, Snx3, Sod1, Sod2, Spp2, Sptbn1, Srd5a1, Stradb, Sub1, Suclg1, SULT1C1, Sult1e1, Sult2a1, Swi5, Tent2, Tfam,
Timm10, Timm23, Timm8a1, Tmed2, Tmed7, Tmem14c, Tmem205, Tmem223, Tmem53, Tmt1a, Tnf, Tpd52l2, Trappc6a, Tspan12, Tst, Tuba1b, Txn1, Txndc12, Txndc15, Tyrobp, Ube2l6, Ugdh, UGT1A6, Ugt2b15, Urod,
Uso1, Usp14, Usp18, Vps25, Vps29, Wdr13, Yrdc, Ythdf3, Znrf1

Down-regulated or lower (265):
Aadat, Abcc6, Abhd8, Abi1, Acat1, Acly, Acss2, Adhfe1, Adi1, Adora3, Aldh3a2, Aldh6a1, Amfr, Anapc5, Ang, Aox1, Apoa1, Apoa2, Apoa5, Arhgef19, Arl8b, As3mt, Asgr2, Asic3, Tat,
Atp2b1, Atp5f1a, Atp5f1c, Atp5f1d, Atp5mc3, Atp5po, Atp6v0b, Avpr1a, Banf1, Bckdhb, Bkgd, Bud31, C13h1orf115, C3, C4bpb, C9, Ca3, Capn15, Cd74, Cdc50a, Cdh17, Cela1, Cfap20, Chmp5, Chst10,
Cib1, Cideb, Clp1, Col4a1, Comt, Cops6, Cops9, Cp, Cxxc5, Cyp51, Ddc, Depp1, Dgat2, Diaph1, Dnajb9, Dync1li2, Eef1b2, Egfr, Ehhadh, Eif5, Eif5b-ps1, Enpp3, Etf1, Etfb, Ethe1,
Exosc5, F10, Fabp7, Fads1, Fads2, Fam162a, Fasn, Fbxo9, Fetub, Fkbp11, Fndc3a, G3bp2, G6pc1, Gars1, Gbe1, Gc, Gcgr, Gck, Ghdc, Gldc, Glod5, Glul, Gnmt, Grhpr, Gspt1,
Gusb, Gys2, Haao, Hadh, Herpud1, Hmga2, Hmgn1, Hnrnpm, Hsbp1, HSD3B, Hspa5, Hspa8, Ibsp, Inhbe, Isca2, Itih3, Itih4, Katnbl1, Kcna2, Khk, Kmo, Lamtor2, Larp4b, Lcat, Ldha,
Ldhal1, Lhpp, Lman1, LOC679725, Ltbp4, Lyplal1, Manf, Mgat3, Mgat4b, Mgst1, Mmp2, Mogs, Mpnd, Mrfap1, Mrpl16, Mrpl30, Mrpl41, Mrpl43, Mrps14, Mrps35, Mrps5, Msrb1, Mtarc1, Mxd4, Naa60,
Naxe, Ndufa3, Ndufa5, Ndufb11, Ndufb5, Ndufs7, Nfib, Nlgn2, Nnt, Nptxr, Nr0b2, Nrep, Nt5e, Nupr1, Oaf, Os9, Pabir1, Pacc1, Pah, Park7, Parp16, Pck1, Pecr, Pemt, Perp,
Pfkfb1, Pgap6, Pigr, Pklr, Plbd2, Plpp3, Pon1, Popdc2, Ppcs, Ppp1r3c, Proc, Prph, Prr14l, Psma4, Pxmp2, Pyroxd2, Rab5if, Rarres2, Rbbp7, Rdh16, Reln, RGD1561181, Rnase4, Rnasek, Rpl10,
Rpl10a, Rpl32, Rpl6, Rps11, Rps19, Rps3a, Rps6, Rpsa, Rrbp1, Rrp7a, Sars1, Scp2, Sdf4, Sdhb, Sec11a, Sec23b, Secisbp2l, Serpina3n, Serping1, Serpini2, Sert1, Sft2d2, Shmt2, Slc25a25, Slc37a4,
Slc40a1, Slco2b1, Smap2, Snw1, Son, Sparc, Ssr2, St3gal6, Stac3, Stat3, Sts, Stt3b, Tacr1, Tars1, Tfrc, Tln2, Tm4sf4, Tmed9, Tmem150a, Tmem176a, Tsc22d1, Tsku, Tspan31, Ttc13, Ttn,
Tubb4b, Ubl3, Ugp2, Upb1, Uqcrh, Vdac3, Vegfa, Vkorc1, Vps51, Vtn, Wbp1l, Wbp2, Wfdc2, Zfand6, Zfp36l1
